Organism: Homo sapiens
Source: Harmonizome dataset Carcinogenome Chemical Perturbation Carcinogenicity Signatures
Set type: small molecule perturbation
Association: gene-small molecule perturbation associations by differential expression of gene following small molecule perturbation
Measurement: gene expression by L1000 assay

Increased expression (46):
WFS1, ADO, LAGE3, STK10, C2CD2, AMDHD2, KIF5C, USP7, NOTCH1, AMZ2, SIRT3, SESN1, CDPF1, HSD17B14, BIRC7, SIN3B, FIS1, ERI2, SAP130, BOLA1, THUMPD1, PTPRE, QTRT2, ZNF787, AGR2,
NME3, TMEM186, SFI1, SUCO, TIGAR, TRIM37, GUCY2C, CARD8, TNFRSF14, PRX, CARMIL1, RBM22, GSTT1, MAEA, APTX, L1TD1, OXCT2, DNAJB14, CSNK1A1, RYR1, FAM110A

Decreased expression (68):
S100A8, PRPF4, TKT, MT2A, MSMO1, BASP1, HIPK3, KCTD20, AFF4, LYPLA1, PRKAA1, POLE3, RPS6KA1, SCYL2, NKRF, ACAA1, LMAN1, ARFIP2, BPNT2, FPGS, BSPRY, SLC25A40, PTBP3, TMOD3, GFUS,
EML4, OSMR, B3GNT2, DAND5, ATL2, SLC31A1, PRKCD, SKAP2, VPS28, IPCEF1, NFKBIA, GNA13, IGFBP7, NMD3, HACD3, HOXA5, RAB23, ASH1L, DKK1, CCNB1IP1, MT1X, HS2ST1, POLR1F, CXCL8, YAF2,
SLC39A7, TMED3, CDK6, SSR3, OXA1L, CALR, BAG4, UPK1B, MTUS1, HIVEP2, TAGLN2, NIPAL2, RLIM, BCAT1, TGFBR1, MEGF9, CUL4B, FRS2

Set: CRCGN017_MCF10A.WT.HP_24H:B20
1-nitropyrene 33.03 um perturbation at 24 h in MCF10A.WT.HP (Carcinogenome)
